CRCGN012_HEPG2_24H:C10
Homo sapiens, Harmonizome dataset Carcinogenome Chemical Perturbation Carcinogenicity Signatures

pentachlorophenol 4.92 um perturbation at 24 h in HEPG2 (Carcinogenome)

Set type: small molecule perturbation
Association: gene-small molecule perturbation associations by differential expression of gene following small molecule perturbation
Measurement: gene expression by L1000 assay

Increased expression (25):
- UBQLN2 (ubiquilin 2)
- MYLK (myosin light chain kinase)
- RELB (RELB proto-oncogene, NF-kB subunit)
- MLLT11 (MLLT11 transcription factor 7 cofactor)
- PNKP (polynucleotide kinase 3'-phosphatase)
- AMDHD2 (amidohydrolase domain containing 2)
- LOC122526780 (uncharacterized LOC122526780)
- GARRE1 (granule associated Rac and RHOG effector 1)
- KCNK1 (potassium two pore domain channel subfamily K member 1)
- LCN2 (lipocalin 2)
- CXCL2 (C-X-C motif chemokine ligand 2)
- CDC45 (cell division cycle 45)
- NOSIP (nitric oxide synthase interacting protein)
- CBR3 (carbonyl reductase 3)
- TXNRD1 (thioredoxin reductase 1)
- DYNLT3 (dynein light chain Tctex-type 3)
- AXIN1 (axin 1)
- PMM2 (phosphomannomutase 2)
- CNPY3 (canopy FGF signaling regulator 3)
- PAF1 (PAF1 component of Paf1/RNA polymerase II complex)
- ATP11B (ATPase phospholipid transporting 11B (putative))
- DYRK3 (dual specificity tyrosine phosphorylation regulated kinase 3)
- STXBP2 (syntaxin binding protein 2)
- SLC37A4 (solute carrier family 37 member 4)
- WDTC1 (WD and tetratricopeptide repeats 1)

Decreased expression (28):
IARS2 CCNB2 TRIB3 ITGB1BP1 CASP7 HERPUD1 MRPS2 TRAPPC3 SLC7A5 ST6GALNAC2 CHMP4B DNAJA3 PPP2R3C DHRS7 CDC20 PCCB TOR1A NT5DC2 CNDP2 GDF15 ADI1 FGFR4 LDHD SLC35F2 COG2
GNAS ZNF586 OXA1L
